Set: Biomodal Safe-Guarding Establishing Identities GSE99592 1
Species: Mus musculus
Database: Enrichr library RNAseq Automatic GEO Signatures Mouse
Study: GSE99592
Set type: genes differentially expressed between conditions of a GEO RNA-seq study

Up-regulated or higher (250):
9030624G23Rik, 9930111J21Rik2, Abcc1, Actr1a, Adam9, Adcy5, Adipor1, Ago3, Alg14, Alpk2, Amot, Angpt2, Anxa5, Arfgef2, Arhgap24, Arl8a, Atp1b1, Atp6v0d1, Atp9a, Atrn, Atxn7l1, Bcap31, Bcar3, Brinp1, Camk2d,
Cap2, Cask, Ccbe1, Ccl7, Ccsap, Cd59a, Cdc42ep3, Cdh2, Cds1, Chmp5, Chst10, Clip4, Cnih1, Cobll1, Cpe, Cpeb1, Cpeb2, Crim1, Ctsk, Ctxnd1, Cyp27b1, D630036H23Rik, Daam2, Ddah1, Degs1,
Deptor, Dnaaf9, Dnai7, Dnm3, Dock4, Dock5, Dstn, Dtwd1, Dysf, Enc1, Erc2, Esr2, Evi2a, Fam107b, Fam184a, Fbxw11, Fgf7, Flnc, Fndc9, Frzb, Fuca2, Fzd5, Gab2, Garem2, Gcnt1,
Gdap1l1, Rgs16, Ggta1, Glipr1, Glt8d2, Gm2399, Gng12, Gns, Gpr137b, Grem1, Gria3, Gskip, Gulp1, Gxylt2, Gzme, H2ac23, Havcr2, Hs2st1, Hsd17b7, Hspa4l, Htr2a, Ids, Il18rap, Il1r1, Il1rl1,
Impact, Ina, Irs1, Itgb3, Kcnh1, Kdsr, Kif1a, Kif3c, Klf5, Klhl22, Kpna4, Lgi2, Lingo2, Lpar6, Lrp11, Mab21l2, Man1a2, Maoa, Mapk6, Mapre1, Met, Metap1, Mfap3l, Mfap5, Mfsd1,
Mllt11, Mmp9, Mob1b, Mrgpre, Mtmr7, Myo1d, Myo5a, Nabp1, Nap1l2, Ndfip2, Nipal1, Nkiras1, Nlk, Noct, Nol4, Npnt, Nsf, Nup210l, Nup62cl, Olfm1, Otud7a, Pacs2, Pagr1b, Pcdh9, Pdgfd,
Pdlim5, Pea15a, Peg3, Pgm3, Pik3cb, Pik3r1, Pip4k2a, Pitpna, Pak1, Plat, Plau, Plscr2, Pmaip1, Pou3f3, Ppbp, Ppef1, Ppp1r12b, Prkar2b, Prkcq, Prr5l, Cap1, Ptgs2, Ptprd, Rab23, Rab6b,
Rab7, Rap2a, Raph1, Rasa1, Rasl10b, Rasl11b, Rbm47, Rcan2, Rftn1, Rftn2, Cck, Ripk2, Rnaset2b, Rnf14, Rrm2b, Rtn4, Rusc2, Samd5, Sdcbp, Secisbp2l, Selp, Sema3a, Sema3c, Sema3e, Senp2, Sestd1,
Sgpl1, Sh3rf1, Sh3rf3, Slc36a1, Slc38a6, Slc5a3, Slco4a1, Slfn2, Snap91, Snapc5, Sorbs2, Specc1, Sptbn1, Srgap3, Sstr4, St3gal5, Stim1, Stk4, Sult4a1, Syap1, Synj1, Synpo, Tas1r3, Tbc1d9, Polk,
Tes, Tfpi2, Tm4sf1, Tmem171, Tmem200a, Tnc, Tnfrsf23, Tnik, Tpd52l1, Trnp1, Tspyl3, Ttbk1, Tulp4, Uprt, Usp32, Usp46, Vcam1, Vcl, Vopp1, Vps26a, Zfand2a, Zfp185, Zfp454, Zfpm2

Down-regulated or lower (250):
1700037C18Rik, Aarsd1, Loricrin, Abt1, Acsf3, Acy3, Adrb3, Akt2, Arsi, Asrgl1, Atg4d, Atp5if1, Atxn7l2, Baiap2, Bcl2l12, Bola1, C4b, Cadm3, Cadm4, Ccnd3, Cdc25b, Cdk4, Cdsn, Cdt1, Cenpm,
Cenpv, Chchd2, Chlsn, Chrd, Chst1, Chst13, Ckmt1, Cmklr1, Cmss1, Cnpy2, Col3a1, Coq4, Crybg2, Cspg4, Cyc1, Dbp, Dcps, Dhx34, Dnmt3b, Dut, Dync2i2, Echdc2, Eef2, Eef2k, Eif4b,
Enkd1, Eno1, Eno1b, Exosc3, Fastk, Fbl, Fbxl14, Galk1, Gjb4, Gli1, Glis2, Gm10051, Gm10175, Gm10240, Gm10275, Gm11449, Gm12033, Gm12070, Gm12918, Gm13370, Gm15710, GM20499, Gm3362, Gm37108, Gm4149,
GM42641, Gm5121, Gm7536, Gm9821, Grhpr, H2az1, Haus5, Heg1, Htra3, Idh2, Ifi204, Ifrd2, Immp2l, Jak3, Kat2a, Kcnk5, Kmt5c, Krt14, Krt16, Krt17, Krt6a, Krt6b, Krtcap2, Lad1, Larp1,
Lgals7, Lig1, Lmnb2, Lypd3, Map3k14, Mcrs1, Med24, Men1, Mif, Mks1, Mlh1, Mmp28, Mogs, Mpnd, Mpst, Mrpl15, Mrpl23-ps1, Mrpl4, Mrps27, Mrps35, mt-Nd3, Mtres1, Mzt2, Naf1, Ncaph2,
Nelfe, Nes, Nle1, Nmral1, Nob1, Noc4l, Nop53, Nudt21, Nupr1, Pak4, Pald1, Pcolce, Pgap3, Phpt1, Pold2, Ppan, Prpf40b, Prx, Ptges2, Rabl6, Rad23a, Ran, Rarg, Rbm10, Rbp1,
Rcc2, Rcor2, Rpap1, Rpl10-ps1, Rpl10a, Rpl10a-ps1, Rpl11, Rpl13, Rpl13a, Rpl18, Rpl18a, Rpl19, Rpl23a, Rpl27a, Rpl28, Rpl29, Rpl3-ps1, Rpl31, Rpl36, Rpl37, Rpl37rt, Rpl41, Rpl7a, Rpl8, Rplp0,
Rplp1, Rps10, Rps12, Rps13-ps1, Rps14, Rps15, Rps16, Rps18, Rps18-ps3, Rps18-ps5, Rps18-ps6, Rps19, Rps2-ps10, Rps20, Rps21, Rps23, Rps26, Rps28, Rps29, Rps5, Rps6, Rps8, Rps9, Ruvbl2, Rxrb,
Sart3, Septin5, Sfn, Shmt1, Sirpa, Slc19a1, Slc1a5, Slc25a39, Snhg16, Snrnp27, Snrpd2, Snrpf, Spc24, Spout1, Sprr2a2, Ssc5d, Stc2, Stoml2, Tap2, Tcof1, Tead2, Tfap4, Tgif2, Thbs3, Timeless,
Timm8a1, Tk1, Tmed1, Tmem107, Tmem54, Tmem9, Tns2, Trim29, Trmt112-ps2, Tspo, Uba52rt, Ubtf, Ucp2, Unk, Uxt, Vars1, Vav2, Vps72, Wdr4, Wwc1, Zbtb12, Zbtb5, Zdhhc18, Zfas1, Zfp282
